Organism: Homo sapiens
Source: Enrichr library LINCS L1000 Chem Pert
Set type: genes differentially expressed after treatment with a drug or compound
Resource: https://clue.io/

Up-regulated or higher (60):
- ABCA1 (ATP binding cassette subfamily A member 1)
- ADD3 (adducin 3)
- ALDH5A1 (aldehyde dehydrogenase 5 family member A1)
- ANXA4 (annexin A4)
- APOBEC3G (apolipoprotein B mRNA editing enzyme catalytic subunit 3G)
- ARL4C (ARF like GTPase 4C)
- BCL2 (BCL2 apoptosis regulator)
- CAMK2N1 (calcium/calmodulin dependent protein kinase II inhibitor 1)
- CES2 (carboxylesterase 2)
- CHEK2 (checkpoint kinase 2)
- CNN3 (calponin 3)
- CXADR (CXADR cell adhesion molecule)
- DDIT4 (DNA damage inducible transcript 4)
- DPP4 (dipeptidyl peptidase 4)
- DUSP4 (dual specificity phosphatase 4)
- FAM111A (FAM111 trypsin like peptidase A)
- FBLN1 (fibulin 1)
- FCGRT (Fc gamma receptor and transporter)
- FOXN3 (forkhead box N3)
- FRS2 (fibroblast growth factor receptor substrate 2)
- GMCL1 (germ cell-less 1, spermatogenesis associated)
- GPX3 (glutathione peroxidase 3)
- HERC5 (HECT and RLD domain containing E3 ubiquitin protein ligase 5)
- HLA-B (major histocompatibility complex, class I, B)
- HNMT (histamine N-methyltransferase)
- HOXA5 (homeobox A5)
- IFI44L (interferon induced protein 44 like)
- IFI6 (interferon alpha inducible protein 6)
- IGFBP5 (insulin like growth factor binding protein 5)
- MEF2C (myocyte enhancer factor 2C)
- MMD (monocyte to macrophage differentiation associated)
- N4BP2L1 (NEDD4 binding protein 2 like 1)
- NR2F1 (nuclear receptor subfamily 2 group F member 1)
- NTRK2 (neurotrophic receptor tyrosine kinase 2)
- P4HTM (prolyl 4-hydroxylase, transmembrane)
- PBX1 (PBX homeobox 1)
- PCK1 (phosphoenolpyruvate carboxykinase 1)
- PDK4 (pyruvate dehydrogenase kinase 4)
- PEG10 (paternally expressed 10)
- PLAAT3 (phospholipase A and acyltransferase 3)
- PLS1 (plastin 1)
- PRKCB (protein kinase C beta)
- PSMB8 (proteasome 20S subunit beta 8)
- PSMB9 (proteasome 20S subunit beta 9)
- PSPH (phosphoserine phosphatase)
- PTN (pleiotrophin)
- RNF128 (ring finger protein 128)
- RPS4Y1 (ribosomal protein S4 Y-linked 1)
- SCG2 (secretogranin II)
- SCNN1A (sodium channel epithelial 1 subunit alpha)
- SELENOP (selenoprotein P)
- SNX10 (sorting nexin 10)
- SPINT2 (serine peptidase inhibitor, Kunitz type 2)
- SPRED2 (sprouty related EVH1 domain containing 2)
- SRSF6 (serine and arginine rich splicing factor 6)
- STAT1 (signal transducer and activator of transcription 1)
- TGFB3 (transforming growth factor beta 3)
- VAV3 (vav guanine nucleotide exchange factor 3)
- ZNF318 (zinc finger protein 318)
- ZSCAN18 (zinc finger and SCAN domain containing 18)

Down-regulated or lower (75):
ACKR1 AK4 ALCAM CALB1 CALML5 CCDC47 CFLAR CHSY1 CXCL12 CXCL8 DHCR24 DHRS7 DNAJB2 EIF5 ELF5 FASN FDFT1 FKBP11 FLNA GALNT7 H2BC8 HMGCS1 IDI1 IGFBP3 IGHD
INHBB INSIG1 ITGAE JMJD6 KLK11 KRT14 LDLR LIPG LPCAT1 LSS LTF MAP4K4 MARCKS MCAM ME1 MICALL1 MIR22HG MME MOK MSMB MSMO1 MT1X NEDD9 NKX3-1 PDZK1IP1
POU2AF1 PRAME PXDC1 PYCR1 QPCT RHOB S100P SERPINE1 SLC7A5 SOSTDC1 SQLE STK17A STK26 TAGLN2 TCN1 TCTN1 TFF1 TM4SF1 TPM4 TUBB2A TXNDC9 UBE2J1 XBP1 YWHAE ZNF185

Set: LJP008 HA1E 24H-dasatinib-0.12
